Organism: Homo sapiens
Source: Enrichr library LINCS L1000 Chem Pert
Set type: genes differentially expressed after treatment with a drug or compound
Resource: https://clue.io/

Up-regulated or higher (95):
ADRA2B, CDC14B, SLC5A6, DNAI2, SLC26A1, LGI1, ZNF768, ARPC2, NFKBIB, PKLR, ATP6V0B, KLK13, C11orf71, NR4A2, HUWE1, TIPARP, KIAA0509, IL16, OGT, SLC27A3, HUS1, ADA, PTMA, TRPM3, AKR1C3,
INPP5B, ERG28, ERG, CCDC59, NR4A3, IFNGR1, RFC5, RALGDS, ITPKC, PTPN22, SOX11, ETS1, CCHCR1, EPHX2, ARFIP1, HUNK, TCFL5, RPA1, LAP3, ADRA1A, NPEPL1, TRIM13, DNAJC6, REEP4, SMC3,
IL22RA1, HS3ST3A1, BNIP3, KDM4C, CDC14A, HLA-DRA, BIRC3, B9D2, BTF3P11, PRCP, OPRM1, HSPA1L, SMYD3, SHTN1, FGF14, TERF1, ARID5B, BEX4, CCNE2, IPO7, CPSF7, L1CAM, CXXC1, TAF6, ATOSB,
SYNRG, TMEM230, IFT81, TMT1A, AP1M2, APBA1, MAPK14, PMS2P5, RREB1, APMAP, WFDC8, TCF12, CCNB2, KCNQ2, XK, CYP51A1, LAMB4, ENPP1, BTBD2, TMEM161A

Down-regulated or lower (72):
- ADGRB3 (adhesion G protein-coupled receptor B3)
- AGPAT3 (1-acylglycerol-3-phosphate O-acyltransferase 3)
- AGPAT4 (1-acylglycerol-3-phosphate O-acyltransferase 4)
- AIMP2 (aminoacyl tRNA synthetase complex interacting multifunctional protein 2)
- AKR1A1 (aldo-keto reductase family 1 member A1)
- ALDH4A1 (aldehyde dehydrogenase 4 family member A1)
- ALX3 (ALX homeobox 3)
- ANGPT2 (angiopoietin 2)
- ANK2 (ankyrin 2)
- APOE (apolipoprotein E)
- AQP1 (aquaporin 1 (Colton blood group))
- ARMC9 (armadillo repeat containing 9)
- ART1 (ADP-ribosyltransferase 1)
- ATF7IP (activating transcription factor 7 interacting protein)
- ATN1 (atrophin 1)
- B3GALT1 (beta-1,3-galactosyltransferase 1)
- BAZ2A (bromodomain adjacent to zinc finger domain 2A)
- BRD4 (bromodomain containing 4)
- C6orf62 (chromosome 6 open reading frame 62)
- C9 (complement C9)
- CARMIL1 (capping protein regulator and myosin 1 linker 1)
- CDHR1 (cadherin related family member 1)
- CDK13 (cyclin dependent kinase 13)
- CEP135 (centrosomal protein 135)
- CHD3 (chromodomain helicase DNA binding protein 3)
- CIB2 (calcium and integrin binding family member 2)
- CLDN7 (claudin 7)
- CLPTM1 (CLPTM1 regulator of GABA type A receptor forward trafficking)
- CPS1 (carbamoyl-phosphate synthase 1)
- DDX19A (DEAD-box helicase 19A)
- DEPDC5 (DEP domain containing 5, GATOR1 subcomplex subunit)
- EGFR (epidermal growth factor receptor)
- EIF4E2 (eukaryotic translation initiation factor 4E family member 2)
- ELAVL1 (ELAV like RNA binding protein 1)
- ERLIN1 (ER lipid raft associated 1)
- FANCI (FA complementation group I)
- FDFT1 (farnesyl-diphosphate farnesyltransferase 1)
- FGFR1 (fibroblast growth factor receptor 1)
- GABRP (gamma-aminobutyric acid type A receptor subunit pi)
- GAPDH (glyceraldehyde-3-phosphate dehydrogenase)
- GDPD5 (glycerophosphodiester phosphodiesterase domain containing 5)
- GNG11 (G protein subunit gamma 11)
- GPATCH8 (G-patch domain containing 8)
- GTF2E2 (general transcription factor IIE subunit 2)
- HADHA (hydroxyacyl-CoA dehydrogenase trifunctional multienzyme complex subunit alpha)
- HELZ (helicase with zinc finger)
- HGF (hepatocyte growth factor)
- HLA-DRA (major histocompatibility complex, class II, DR alpha)
- IGHA1 (immunoglobulin heavy constant alpha 1)
- ITFG2 (integrin alpha FG-GAP repeat containing 2)
- LCOR (ligand dependent nuclear receptor corepressor)
- MAN2B1 (mannosidase alpha class 2B member 1)
- MEST (mesoderm specific transcript)
- NCK2 (NCK adaptor protein 2)
- NIPSNAP1 (nipsnap homolog 1)
- NOS3 (nitric oxide synthase 3)
- NPR2 (natriuretic peptide receptor 2)
- NR1I2 (nuclear receptor subfamily 1 group I member 2)
- NUSAP1 (nucleolar and spindle associated protein 1)
- PGM1 (phosphoglucomutase 1)
- PROS1 (protein S)
- PSMA7 (proteasome 20S subunit alpha 7)
- PTK2B (protein tyrosine kinase 2 beta)
- PTPRF (protein tyrosine phosphatase receptor type F)
- RAC2 (Rac family small GTPase 2)
- RFX5 (regulatory factor X5)
- SFN (stratifin)
- SH3BP5 (SH3 domain binding protein 5)
- SYK (spleen associated tyrosine kinase)
- XBP1 (X-box binding protein 1)
- ZNF821 (zinc finger protein 821)
- ZNF862 (zinc finger protein 862)

Gene list: CPC011 A549 6H-irbesartan-10.0
